# Ezh2 (DataSet_11_247)

Organism: Mus musculus
Source: KnockTF
Method: differential expression after knockdown or knockout of a transcription factor or cofactor; direction is not given

Most changed genes, in the source's order (200):
Eif2s3y, Ddx3y, Krt82, Kdm5d, Esrp1, 4930503E24Rik, Birc7, Aldoart2, Padi6, Entpd4, BC016579, Tnfsf18, Ghsr, Cyp2d9, Gm16548, Gm13490, Tex53, Nxnl1, Serpina3h, Gm4952, Uty, 4930412B13Rik, E130215H24Rik, Fundc2b, Gm1653,
Gkn1, Il22ra2, Myh2, Or2y1f, 1700109G14Rik, BC024139, C1ql4, Rnu12, Pabpc2, Pou3f4, Ppm1n, Alpi, Entpd8, F2, Hemgn, Aurkc, Syce1, 1700001D01Rik, Gm5779, Krt15, Sebox, Shbg, Gm7104, Or1o4, Sp140l2,
Ppp1r42, Gm6567, Lipg, Smtnl1, Kcnmb2, Sirpb1b, Calb1, Epha10, Mir32, 1700013D24Rik, 4930544G11Rik, Atp4a, 4933416M07Rik, Fbxw24, 2610028H24Rik, Cd7, Cryba1, Trpv1, Mir1197, Gm10790, Slc35f4, Cyp4f40, Pxt1, Srd5a2, Mc2r,
Mir5107, Slc22a29, Bpi, Krt8, Calb2, Prss43, G6pc1, Pcdha3, Saa3, Ffar2, Tmprss2, Chrnd, Nmur1, Cyct, Gm2447, Lrit3, Mcoln3, 9130230L23Rik, Nup50l, Slc15a5, Or51a25, Prr19, Gm3985, 4930430J02Rik, Cyp8b1,
Grm2, Cimap1d, Prss57, Ca4, Hbq1a, Il9r, Krt19, Pnmt, Foxg1, 4933412O06Rik, 4933416M06Rik, Mir682, Itih1, Nrg3, Siah3, Tmem74, 2410124H12Rik, Gm4566, Tff1, Usp9y, Otof, Strc, Ralyl, Nts, Olfm4,
Krt18, Krt73, A930003A15Rik, Trat1, Clec4b1, Pklr, Akr1b7, Fbxo39, 1700102H20Rik, Ccnb3, Gpr82, Ctxn3, Stfa1, 7530416G11Rik, Golt1a, Drc11, Nphs2, Rgs13, Serpinb5, Spag16, 4930545L23Rik, Defb25, Gpr158, Hnf4a, Mir298,
Mir695, Or4f47, Ovol2, Prom2, Vstm2l, Wfdc3, Dnajc5b, Gja8, Gm4861, 4933409K07Rik, 2210417A02Rik, Nmu, Akap3, Asb15, Hoxa10, Or2r2, Vmn1r32, Csrp3, D930028M14Rik, E430016F16Rik, Hamp, Klk12, Klk7, Nkx1-2, Scgb1c1,
Snurf, Clec18a, Mir486, Tex24, Ankk1, Apoa4, Fbxw13, 4930444F02Rik, Ntrn4it1, Ifng, Raet1e, 6030468B19Rik, Csf2, Gm12159, Gpr142, Sun3, Trpv3, Mir681, Tex21, AA536875, Cpb2, Krt4, Ttll8, Bex6, Cldn14
